Organism: Homo sapiens
Source: Harmonizome dataset CMAP Signatures of Differentially Expressed Genes for Small Molecules
Set type: small molecule perturbation
Association: gene-small molecule associations by differential expression of gene following small molecule perturbation
Measurement: gene expression by microarray

Increased expression (96):
A2M, ADCY9, APBB2, ARR3, BCL2, BIN1, C3orf52, CACNB1, CD300A, CD79B, CDK5R2, CDON, CNTN5, COPE, CST4, CXCL3, CYB5R2, CYP2W1, DHX57, DNAJC1, ELL2, EMID1, ENPP1, FADS3, FCAR,
FGFR1, FOXF1, FST, FUT6, FZR1, GDF2, GLI3, GNRHR, GPR3, GRIK1, H2AC14, HAB1, HMOX1, HNF1B, HOXA4, IFNA4, IGHA1, IGL, IL10, INHBA, IRF4, KCNN1, KCNQ2, KLHL25, LHFPL2,
LPAR1, MBL1P, MED25, MPZL2, MRNIP, MSI1, MSR1, MT1G, MTARC2, MUC3A, NIPAL2, OCA2, OGT, PAFAH2, PCDHGA1, PDE4D, PDHA2, PDLIM4, PLD2, PLXNB2, PRLR, PRSS50, PTMS, RARA, SCN10A,
SDHD, SIT1, SLC1A7, SLC4A4, SLIT1, SPDEF, SSTR5, STX2, TFAP2A, TGFB3, TIMELESS, TIMM8A, TK2, TM4SF5, TMEM63A, TMPRSS11D, UCP1, UPP1, USP27X, YIPF2, ZBTB20

Decreased expression (99):
MTNAP1, TSPYL2, TMEM62, GLCE, ERCC6L, ADGRE1, ANKRD13C-DT, CWC25, PHGDH, AP4M1, NDUFAF7, STAT5A, YY2, BATF3, CTSG, VLDLR, EPHX1, CHAC1, ZDHHC14, NCAPH, GCH1, H2AC18, CUL9, CXCR2, HYAL3,
MYBL1, ACTR3B, ZNF696, SLC3A1, SLC25A10, H1-5, LOC100286895, SMYD5, ARSB, METTL2B, SPATA20, PPIEL, C11orf71, CCNJ, PSAT1, CTH, PPM1H, NPFFR1, FOXRED2, BAP1, MEFV, LOC157562, PPP4R3B, CYP2R1, SLC7A11,
ZNF225, NCBP3, MICOS10P1, FURIN, KIF17, UNKL, NPIPB3, IPPK, NR1H3, ZNF76, ZNF354A, ATP6V0E2, GALK1, XAB2, PARP16, OR7E47P, MPZ, DDX31, EXD3, LGR4, ANKFY1, TMEM254, SLC1A3, PDE12, GPS1,
KIF1B, GSTA4, PMCH, METTL25B, ASNS, SLC7A5, PHACTR1, LIN7B, FAM86B1, MINAR1, FAM184A, SMPD2, GIPC1, PYGB, POMZP3, NDE1, NAA80, THRAP3, DYRK3, LAMB3, TXLNG, HIRA, NACA2, MTMR12

Gene set: sirolimus-6201
